Gene set: CPC006 HT29 6H-tgx-115-160.0
Species: Homo sapiens
Database: Enrichr library LINCS L1000 Chem Pert
Set type: genes differentially expressed after treatment with a drug or compound
Resource: https://clue.io/

Up-regulated or higher (33):
- BAP1 (BRCA1 associated deubiquitinase 1)
- STX1A (syntaxin 1A)
- ARHGEF15 (Rho guanine nucleotide exchange factor 15)
- AAK1 (AP2 associated kinase 1)
- PKP3 (plakophilin 3)
- CCDC22 (CCC complex scaffolding subunit CCDC22)
- ANKMY1 (ankyrin repeat and MYND domain containing 1)
- CDHR1 (cadherin related family member 1)
- BDKRB2 (bradykinin receptor B2)
- AKAP13 (A-kinase anchoring protein 13)
- CENPN (centromere protein N)
- VAV3 (vav guanine nucleotide exchange factor 3)
- DNAI2 (dynein axonemal intermediate chain 2)
- CTNNAL1 (catenin alpha like 1)
- ERLIN1 (ER lipid raft associated 1)
- SKP1 (S-phase kinase associated protein 1)
- EBLN2 (endogenous Bornavirus like nucleoprotein 2)
- LINC00472 (long independently transcribed non-coding RNA 472)
- MIR9-1HG (MIR9-1 host gene)
- RAC2 (Rac family small GTPase 2)
- PSMD9 (proteasome 26S subunit, non-ATPase 9)
- PTK2B (protein tyrosine kinase 2 beta)
- ADH5 (alcohol dehydrogenase 5 (class III), chi polypeptide)
- GZMH (granzyme H)
- ZNF821 (zinc finger protein 821)
- CCL18 (C-C motif chemokine ligand 18)
- CDC42EP1 (CDC42 effector protein 1)
- CRB1 (crumbs cell polarity complex component 1)
- CDC14A (cell division cycle 14A)
- DLGAP4 (DLG associated protein 4)
- CRTC3 (CREB regulated transcription coactivator 3)
- COPS7A (COP9 signalosome subunit 7A)
- ELAVL1 (ELAV like RNA binding protein 1)

Down-regulated or lower (15):
- OPRM1 (opioid receptor mu 1)
- HAVCR1 (hepatitis A virus cellular receptor 1)
- KNL1 (kinetochore scaffold 1)
- COIL (coilin)
- ATP6V1D (ATPase H+ transporting V1 subunit D)
- COPS7B (COP9 signalosome subunit 7B)
- FAM120A (family with sequence similarity 120 member A)
- DTNA (dystrobrevin alpha)
- AURKA (aurora kinase A)
- CHD8 (chromodomain helicase DNA binding protein 8)
- LINC01565 (long independently transcribed non-coding RNA 1565)
- FKBP4 (FKBP prolyl isomerase 4)
- HTR3A (5-hydroxytryptamine receptor 3A)
- STAMBP (STAM binding protein)
- TDRD3 (tudor domain containing 3)
